# CPC006 HCT116 6H-px12-30.0

Organism: Homo sapiens
Source: Enrichr library LINCS L1000 Chem Pert
Set type: genes differentially expressed after treatment with a drug or compound
Resource: https://clue.io/

Up-regulated or higher (96):
- ABCA6 (ATP binding cassette subfamily A member 6)
- ABI2 (abl interactor 2)
- ADRA1A (adrenoceptor alpha 1A)
- ALDOB (aldolase, fructose-bisphosphate B)
- ANKRD12 (ankyrin repeat domain 12)
- AP1M2 (adaptor related protein complex 1 subunit mu 2)
- APEH (acylaminoacyl-peptide hydrolase)
- APMAP (adipocyte plasma membrane associated protein)
- ARF6 (ARF GTPase 6)
- ARHGEF16 (Rho guanine nucleotide exchange factor 16)
- ASAP2 (ArfGAP with SH3 domain, ankyrin repeat and PH domain 2)
- ASB4 (ankyrin repeat and SOCS box containing 4)
- ATG9A (autophagy related 9A)
- ATP2B3 (ATPase plasma membrane Ca2+ transporting 3)
- ATXN2L (ataxin 2 like)
- BATF (basic leucine zipper ATF-like transcription factor)
- BAZ2A (bromodomain adjacent to zinc finger domain 2A)
- BBS4 (Bardet-Biedl syndrome 4)
- C11ORF48
- C19orf53 (chromosome 19 open reading frame 53)
- C2CD5 (C2 calcium dependent domain containing 5)
- C6orf62 (chromosome 6 open reading frame 62)
- CALM1 (calmodulin 1)
- CAPZA2 (capping actin protein of muscle Z-line subunit alpha 2)
- CAST (calpastatin)
- CCHCR1 (coiled-coil alpha-helical rod protein 1)
- CCL11 (C-C motif chemokine ligand 11)
- CD81 (CD81 molecule)
- CDC14B (cell division cycle 14B)
- CDC40 (cell division cycle 40)
- CDHR1 (cadherin related family member 1)
- CDK5R1 (cyclin dependent kinase 5 regulatory subunit 1)
- CEP97 (centrosomal protein 97)
- CGGBP1 (CGG triplet repeat binding protein 1)
- CHRNA5 (cholinergic receptor nicotinic alpha 5 subunit)
- CLCNKB (chloride voltage-gated channel Kb)
- CLIP1 (CAP-Gly domain containing linker protein 1)
- CLN3 (CLN3 lysosomal/endosomal transmembrane protein, battenin)
- CR2 (complement C3d receptor 2)
- CREB3L1 (cAMP responsive element binding protein 3 like 1)
- CROCC (ciliary rootlet coiled-coil, rootletin)
- DBH (dopamine beta-hydroxylase)
- DICER1 (dicer 1, ribonuclease III)
- DNAI2 (dynein axonemal intermediate chain 2)
- DSG2 (desmoglein 2)
- DUSP7 (dual specificity phosphatase 7)
- DYNC1LI1 (dynein cytoplasmic 1 light intermediate chain 1)
- EDA2R (ectodysplasin A2 receptor)
- ENPP1 (ectonucleotide pyrophosphatase/phosphodiesterase 1)
- EP300 (EP300 lysine acetyltransferase)
- EP400 (E1A binding protein p400)
- EPS8 (EGFR pathway substrate 8, signaling adaptor)
- ERAP1 (endoplasmic reticulum aminopeptidase 1)
- ERLIN1 (ER lipid raft associated 1)
- EXT1 (exostosin glycosyltransferase 1)
- FAM234B (family with sequence similarity 234 member B)
- HAX1 (HCLS1 associated protein X-1)
- HBB (hemoglobin subunit beta)
- HEBP1 (heme binding protein 1)
- HLF (HLF transcription factor, PAR bZIP family member)
- HLTF (helicase like transcription factor)
- HOXA10 (homeobox A10)
- HTR5A (5-hydroxytryptamine receptor 5A)
- IL16 (interleukin 16)
- IRS4 (insulin receptor substrate 4)
- ITGB2 (integrin subunit beta 2)
- KBTBD2 (kelch repeat and BTB domain containing 2)
- KLK3 (kallikrein related peptidase 3)
- KNG1 (kininogen 1)
- L1CAM (L1 cell adhesion molecule)
- LAMB4 (laminin subunit beta 4)
- LOX (lysyl oxidase)
- LPCAT4 (lysophosphatidylcholine acyltransferase 4)
- LSM14A (LSM14A mRNA processing body assembly factor)
- NALF2 (NALCN channel auxiliary factor 2)
- NPBWR2 (neuropeptides B and W receptor 2)
- PIP (prolactin induced protein)
- PIP4K2A (phosphatidylinositol-5-phosphate 4-kinase type 2 alpha)
- PMP22 (peripheral myelin protein 22)
- PRPF18 (pre-mRNA processing factor 18)
- PSMG1 (proteasome assembly chaperone 1)
- PTK2B (protein tyrosine kinase 2 beta)
- PTMA (prothymosin alpha)
- R3HDM4 (R3H domain containing 4)
- RARB (retinoic acid receptor beta)
- RBMX (RNA binding motif protein X-linked)
- RETREG2 (reticulophagy regulator family member 2)
- REX1BD (required for excision 1-B domain containing)
- SMC1A (structural maintenance of chromosomes 1A)
- SMC3 (structural maintenance of chromosomes 3)
- SNCA (synuclein alpha)
- TALDO1 (transaldolase 1)
- TANC2 (tetratricopeptide repeat, ankyrin repeat and coiled-coil containing 2)
- TCERG1 (transcription elongation regulator 1)
- UBE2C (ubiquitin conjugating enzyme E2 C)
- ZNF33B (zinc finger protein 33B)

Down-regulated or lower (58):
AASDHPPT, ACO2, ACTL7A, ADGRB3, ADRB3, AKR1C1, ALDH4A1, ALDH6A1, ANKRD46, AP3S2, ARFGEF1, ARID3B, ATRAID, ATRX, BAZ2A, BLNK, BLOC1S1, CAPNS1, CBLB, CD55, CD68, CDC42BPA, CDK7, CNTLN, CREBBP,
CREBZF, CRELD1, CSHL1, DAXX, DICER1, DNAH17, ELAVL1, FBXL6, FBXO11, FGFR3, FZR1, GATA2, GTF2E2, HESX1, IFT122, KIAA0509, MIF, MINDY1, NCOA3, NPM1, NPRL2, NRG1, PHGDH, PPP2R2D, PRSS23,
PTPRF, RAB31, SOX4, STX4, TDRD3, TEX41, TIMM17A, ZNF862
